STK26
Homo sapiens, Harmonizome dataset LINCS L1000 CMAP CRISPR Knockout Consensus Signatures

serine/threonine protein kinase 26. The product of this gene is a member of the GCK group III family of kinases, which are a subset of the Ste20-like kinases. The encoded protein contains an amino-terminal kinase domain, and a carboxy-terminal regulatory domain that mediates homodimerization. The protein kinase localizes to the Golgi apparatus and is specifically activated by binding to the Golgi matrix protein GM130. It is also cleaved by caspase-3 in vitro, and may function in the apoptotic pathway. Several alternatively spliced transcript variants of this gene have been described, but the full-length nature of some of these variants has not been determined. [provided by RefSeq, Jul 2008] (NCBI Entrez Gene Database, 51765)

Link: https://ncbi.nlm.nih.gov/gene/51765
Set type: gene perturbation
Association: gene-gene associations by differential expression of gene A following perturbation of gene B
Measurement: gene expression by L1000 assay

Increased expression (250):
CHAC1, CDKN1A, STC2, RTN2, CRYAB, ATF3, PLAAT3, CXCL8, DDIT3, EFHD1, EGR1, FTH1, SCGB2A2, HSPA1A, LTF, TNNT1, PLIN2, HSPB1, MT1F, MAP4K4, ASS1, SAT1, BIRC2, SLC25A46, NEU1,
XIC, INHBA, SCGB1D2, CST6, SIK1, SH3BGR, HMOX1, MMP3, RCAN1, IFIT1, IFI6, PPP1R15A, IFRD1, SCGB2A1, CRIP1, DMTF1, MFAP3L, PRPF4, S100A7, IRF7, PFKFB3, SQSTM1, ZNF586, ARMCX6, GADD45A,
SOX9, ECM1, JMJD6, PMAIP1, EZR, CORO1C, KRT14, KLHL24, PXDC1, MT1G, GRAMD2B, TXNDC9, BAMBI, GPM6B, RIT1, SERPINB2, ADM, TNIP1, G0S2, IER5, CLIC3, CHIC2, TNFAIP1, NDRG1, S100A8,
AQP3, ASNS, FOSL2, CHI3L2, BTF3P11, CEBPG, MT1E, AGT, KRT17, TM4SF1, MMP11, ZFP36, BPGM, P4HA2, MMP10, KRT23, DUSP5, MT1H, RND3, VEGFA, CXCL5, RFTN1, GLRX, EIF2S3, NFIL3,
ATP6V1F, BIK, IFIT3, CD9, MX1, RHOB, DSP, ARMCX3, CXCL1, MLPH, ISG20, H2BC5, RAB13, ACTA1, MT1M, H2AC6, CTH, RRAGC, MNAT1, CNOT4, NXN, CXCL3, SLC18A1, HSPA6, CKM,
KLK7, TBC1D8, S100A9, BBOX1, KRT7, VCAM1, BIRC3, TTN, IRX5, MAGEA1, DDIT4, KRT15, NCALD, ATF4, MAP1A, ADAMTS5, CXCL2, ALOX5AP, BDH2, MAP1LC3B, ZNF394, AREG, H2AC8, SLC2A3, SERPINB1,
CXCL13, MT1HL1, PDZK1, HTATIP2, NNMT, TOB1, KLK10, CSTA, TTC39A, MAFF, MS4A3, SRGN, TUFT1, NAMPT, ISG15, PERP, DNAJB1, HSPH1, PPP1R16B, HBEGF, RALA, BUD31, IFI27, DEFB1, CLDN3,
AAMDC, CREM, NT5C2, ELANE, PGGHG, SLC3A2, PTEN, TNFAIP2, YPEL5, CRK, ARHGEF2, SARS1, CEMIP, GABARAPL1, DNAJB9, PSAP, MMP19, OSER1, BLVRB, CAPN3, TSC22D3, PRAME, NT5C3A, ZNF83, ENO3,
TEX10, AOC1, MITF, TBX3, PLAUR, PROM1, MFSD12, IRS2, SIGLEC15, RGCC, CRCT1, CTSL, TRIM29, UTP14A, DUSP2, LCN2, SERPINH1, RRAGD, SDC4, XPNPEP1, HSPB8, DUSP10, EHD1, AMDHD2, SLC12A2,
SPRR2B, MMP7, NFE2L1, MAL, GUSBP3, WSB1, KLF6, DACH1, FGFR1, SAV1, MEF2A, FADS3, MVP, ZBTB18, NPIPB3, MXRA7, ZNF415, MAP9, USP36, SLPI, SELE, MLF1, RGS2, INHBB, UBXN1

Decreased expression (250):
PLN, DPYD, HLA-DQA1, MYH11, ADH1B, SPINK1, PLA2G2A, RPS4Y1, FAM3C, SLC26A2, ALDH1A1, NRN1, C7, MPZL2, PPP2R5E, CHRDL1, OLFM4, CPE, ELP1, SEMA3C, GPC3, PBX1, CFH, CEACAM6, CASP10,
IQGAP2, SORL1, SPARCL1, ADGRL2, C1QB, ADH1C, RNASE1, GPX2, ASPN, CDCA4, SLC6A15, HPGD, MDFIC, RTN1, GIMAP6, CADPS2, SUB1, WT1, MECOM, HHEX, EPAS1, FGL2, CPVL, PRDX4, SNTB2,
TRIP13, AKR1C2, PTGER4, CXCL9, AKR1C1, SLIT2, IGF2BP3, C1QA, ADGRG2, GZMA, HNRNPA3, NLGN4X, GIMAP4, POLE2, UAP1, JCHAIN, MS4A4A, PRELP, SFTPA2, RGS5, SH3BGRL, SCD, ODAM, MTUS1, PTGIS,
SEC23A, CSF2RB, IFRD2, POSTN, CALD1, LMO3, RNF130, ACSL5, IARS2, CD38, SRSF1, SFTPB, C4BPA, C2CD5, TBX2, ATP1A1, PPP3CA, SNX7, ADAMDEC1, PMM2, ANP32A, NUCKS1, IGF1, KIF14, DMD,
PER3, CCL8, NR2F2, NELL1, C1R, CAMKK2, UGDH, EIF1AY, ANKS1B, G3BP1, NR1D2, SELENOP, MEIS1, UNG, PID1, TIMP3, KCTD12, ICMT, TAGLN, PDIA3, HYOU1, AKR1B10, E2F2, NETO2, PLSCR4,
CCDC47, PIGN, TGFBR3, VSIG4, OIP5, XK, CAV1, NUDT11, SCGB1A1, CD163, REG3A, PRKDC, AOC3, GLCE, LTA4H, RPS6KA5, MGP, ADGRG6, PNMA1, SLC16A1, PAFAH1B1, CDO1, FZD6, MAOA, TSPAN8,
RARRES1, CCR2, PDZD2, KDM5D, CSGALNACT1, PRMT2, MFAP5, ISOC1, AGPAT5, MOXD1, BEX1, DPAGT1, NOVA1, CP, MFNG, AKAP8, PEG3, SFRP4, AMD1, A2M, TMX4, SLC4A4, BCLAF1, CD93, KIF1B,
GAS1, RCN2, CYP2A6, TMEM106B, OGN, CD320, SOX11, EIF4G1, ARHGAP32, DIAPH2, NCOA2, DPYSL3, TMEM255A, ST6GAL1, CPNE3, ISL1, LTBP2, APOB, PCOLCE2, GIMAP5, CCR5, FOLR2, PTCH1, AK4, DCHS1,
NFIC, CLCA1, RDX, CD36, TGM2, RERE, DCXR, LGALS13, PDGFRL, NCAM1, NUP133, AQP8, IPO5, SLC25A24, FRZB, LAMA4, CANX, ABCA8, MEOX2, NID1, NR3C2, FERMT1, PTGER2, CCNA2, F13A1,
CES1, P2RY14, PLTP, ALDH18A1, PRKCB, CDC50A, IFI16, SNCA, ACP6, ATP10B, DMBT1, TENT4A, TSPAN6, DUT, VPS13C, PTPRZ1, TSPAN7, CPS1, FOXM1, LTBP4, JAG1, PDGFD, PUS7, DUOX2, COL4A6
